Organism: Homo sapiens
Source: Harmonizome dataset PerturbAtlas Signatures of Differentially Expressed Genes for Gene Perturbations
Set type: gene perturbation
Association: gene-gene perturbation associations by differential expression of gene A following perturbation of gene B
Measurement: gene expression by RNA-seq

Increased expression (100):
GAPDH, PAICS, ADAMTS1, YARS1, SOX4, PTMA, RPS13, RPS14, RPS19, PTPRU, PTPRF, ACTG1, PDIA3, PDIA4, FSCN1, RPL39, RPL35, RPL32, BSG, HMGA1, RPLP2, RPLP1, RNPS1, MDH2, ARF1,
HSP90AB1, SLC25A6, RPS2, VDAC1, RPS8, RPSA, RPL28, RPL24, RPL21, SF3B2, EIF4H, HSPA8, HSPA5, HSP90AA1, RPL14, RPL10, RPL11, MORF4L2, MORF4L1, SAT1, TAGLN2, PABPC1, ID3, RPS27A, SND1,
FBL, RPS25, RPS20, PGK1, HNRNPC, RPL9, RPL4, SCD, PTGES3, HSPA1B, FLNA, RPS24, RPL37A, HDGF, CALM3, RPL18A, EEF1A1, EEF1A2, CALR, UBA52, HSPD1, GLUL, CNBP, RRM2, PSAP,
APP, RHOB, RHOA, TOMM20, SNRNP70, RPL37, RPL31, KDM5C, PRPS1, HSP90B1, EIF1, PRDX1, PLS3, PFN1, TXNIP, BRD2, SRRM2, H3-3A, CANX, AK2, HLA-C, JUN, BTF3, GSTP1, GANAB

Decreased expression (100):
TTPAL, ZNF107, CCDC142, ZNF75A, ZNF37A, BICDL2, SLC16A13, MOCS3, LRRC8B, SKIDA1, ZBTB9, TTN, MFAP3, ZNF189, LGALS8, DDX28, AGFG2, GPANK1, KIF24, ZBTB38, ZNF614, ZSCAN25, B3GLCT, ANKRD12, ZNF780A,
ZNF780B, OCLN, RAB36, ZNF608, SLC1A1, SLC2A6, ATRIP, FOXN4, ESCO2, PLEKHA3, HPS6, BHLHE41, MFSD1, LENG9, ZNF594, LCMT2, DOLK, FAABTP, S1PR3, POGLUT1, ZNF28, GUCY1A1, C1QTNF1, CCDC125, KIAA0040,
ITGA2, ZNF510, ZC3H12C, TRAK2, ZNF274, CFAP44, TEX15, ZNF33B, ZNF81, ZFHX2, FJX1, DLX1, HOXA3, HOXA6, HOXA11, ZNF302, FERRY3, RNF170, MEIS2, SERPINB9, SERPINB8, RIPK1, SLC38A7, HOXA7, TIGD5,
DNAJC16, CSPG5, TIGAR, FZD9, ZBTB1, CD83, SCAND3, ZNF829, CACNG8, HOXB8, CILK1, CTNS, RNFT2, FOXP1, ZNF786, FAM222A, ARNT2, TM7SF2, ZC3H10, SMAD9, MECOM, PKD2, PRKACB, KRT9, ARID5B

Gene set: Perturb_7571_KD_PRP5_SRP340978
KD perturbation targeting PRP5 in HEK293T cell line (Study accession: SRP340978) (PerturbAtlas)
